BRD-K37043259_-666_HT29_6.0_h_10.0_um
Homo sapiens, Harmonizome dataset LINCS L1000 CMAP Signatures of Differentially Expressed Genes for Small Molecules

Set type: small molecule perturbation
Association: gene-small molecule associations by differential expression of gene following small molecule perturbation
Measurement: gene expression by L1000 assay

Increased expression (44):
1060P11.3 ADH1B ADIRF AGR2 AKR1B1 ANXA1 ANXA3 ARHGEF2 ARMCX2 BLVRA CAV1 CAV2 CCNB1IP1 CERS6 CFD CLDN4 CRIP1 CYP51A1 DDX17 EFNB2 ETS2 ETV5 FCGBP GSN H1-10
IER3 IFI27 KLK5 KRT14 LGALS3BP MOAP1 MX1 PALLD PSMB8 PSMB9 RAB25 RASA1 S100A14 SOX9 SRPX TM4SF1 TNFAIP3 TSPAN8 WFDC2

Decreased expression (11):
- CXCL13 (C-X-C motif chemokine ligand 13)
- KIF20A (kinesin family member 20A)
- NR4A3 (nuclear receptor subfamily 4 group A member 3)
- PTPRD (protein tyrosine phosphatase receptor type D)
- RHOBTB3 (Rho related BTB domain containing 3)
- SGK1 (serum/glucocorticoid regulated kinase 1)
- SPOCK1 (SPARC (osteonectin), cwcv and kazal like domains proteoglycan 1)
- ST18 (ST18 C2H2C-type zinc finger transcription factor)
- TKTL1 (transketolase like 1)
- WT1 (WT1 transcription factor)
- ZBTB35 (zinc finger and BTB domain containing 35)
